# Procainamide (hydrochloride)_RPMI-7951

Organism: Homo sapiens
Source: Harmonizome dataset Tahoe Therapeutics Tahoe 100M Perturbation Atlas
Set type: drug perturbation
Association: gene-drug perturbation associations by differential expression of gene following drug perturbation
Measurement: gene expression by RNA-seq

Procainamide (hydrochloride) perturbation in RPMI-7951 cell line (Tahoe Therapeutics)

Increased expression (100):
SPARC GBE1 HSP90AB1 HSP90AA1 CXCL8 VEGFA HLA-B NAMPT B2M SERPINE1 ENO1 FNDC3B MYH9 UBC POTEF ZNF292 MSN HNRNPA2B1 CENPF COL6A1 CALM2 AKAP12 COL1A2 YWHAQ ASPH
PCBP2 KCNMA1 PTMA FAM13A CDH13 SUCO P4HA1 FKBP1A PPP1R15A IL1B HNRNPU PDIA3 TPM1 TOP2A MCL1 ANLN RPS27A WTAP DNAJC5 NUP58 HLA-A FXR1 APCDD1L NPM1 RYBP
PTK2 MATR3 CTNNB1 ESYT2 TRIO NAP1L1 SOD2 MTSS1 USP3 SPTBN1 USP9X PKM FOSL1 PABPC1 GLS2 HDAC9 SFPQ EGLN1 TPT1 NCKAP1 NFE2L1 IFRD1 TGM2 COLEC11 RPS12
AKAP13 ARRDC3 COL1A1 XPO1 CALR NAV2 PDIA6 CCNL1 HNRNPA3 INHBA HNRNPDL HNRNPM DDIT4 CTNNA1 ACSL3 FBXO32 ARF4 ARHGAP11A ACTR3 EEF2 HIVEP2 RHOA MMP12 PPP3CC HNRNPC

Decreased expression (100):
FN1, VIM, FRMD4A, MT2A, CD44, HPCAL1, PALM2AKAP2, BIRC6, COL4A2, TNNC1, NRP1, HMGA2, RAB7A, LOC112694756, PDLIM5, ZEB1, NPAS2, GNAS, H1-0, EXT1, VCL, COPB2, DNAAF9, SEC31A, PITPNC1,
NF1, WWTR1, PCBP3, COL5A3, PGK1, ZBTB20, RABGEF1, TIMP3, MBD5, SVIL, PSD3, RSU1, NCOA3, FHL2, GAPDH, TMEM178B, ITGA3, GLIS3, HM13, SCFD1, PAX3, ATP2B1, DLC1, GOLGB1, MAP1B,
RRBP1, IQGAP1, SENP5, WSB1, TMEM158, NBEAL1, PHF14, FNDC3A, MON2, LOX, MINDY2, OSMR, GPR173, HERC4, PPDPF, ANKRD28, BPTF, RNF213, ACTG1, FKBP10, HDLBP, PLCB1, NFE2L2, LARP4B, RTF2,
CCDC102B, ANKH, PALLD, TBC1D22A, FBXO11, RORA, ATXN2, CAPZB, SLC38A2, SUMF1, ZNF644, PARP4, SLIT2, RUNX2, GOLGA3, MICAL2, TCF12, COL6A2, BICD1, CTNND1, CBFA2T2, HIVEP3, SEC61A1, ARHGEF10, ARHGAP35
